# SA-1921614

Organism: Homo sapiens
Source: Enrichr library LINCS L1000 Chem Pert Consensus Sigs
Set type: genes differentially expressed after treatment with a drug or compound
Resource: https://maayanlab.cloud/sigcom-lincs/#/Download

Up-regulated or higher (246):
ABCA6, ABCA8, ABCB4, ABCD3, ACKR1, ACTA1, ADARB1, ADH1A, ADH1B, ADH1C, ADK, AGR2, AGT, AGTR1, AHNAK, AKAP9, AKR1C2, ALDH18A1, AMBP, ANGPTL3, ANXA6, APCS, APOA2, APOD, AQP1,
AQP9, ARG1, ASPN, BAG1, BASP1, BAX, BCL2, C5, C6, C9, CA12, CA2, CAV1, CBX1, CCL19, CD14, CD59, CDC25B, CDK4, CDO1, CFD, CFH, CFHR2, CFHR4, CGA,
CHST7, CLU, COG2, COL4A2, CP, CPA3, CPB2, CXCL12, CXCL5, CYP26B1, CYP2C8, DCLK1, DDAH2, DHDDS, DPT, DPYSL2, DSP, DUSP1, EFHD1, EIF4G1, ENPP1, EPB41L4B, EPHA3, ERBB3, ERMP1,
F13B, F9, FABP1, FABP4, FABP5, FAM107A, FBLN1, FBLN2, FBN1, FBP1, FCGBP, FGA, FGB, FGG, FGGY, FGL1, FMO5, FNBP1, FOXN3, FRS2, GC, GLG1, GLUL, GNA13, GNAQ,
GNPAT, GPC1, HACD3, HIP1, HMG20B, HMGCS2, HPGD, HPX, HRG, HSD11B1, HSD17B2, HSD17B6, IFITM1, IFITM2, IGFBP4, IGFBP6, IGSF3, INHBB, IRS1, ISG15, ITGA6, ITIH1, JARID2, KAT6B, KLF5,
KMO, KRT19, LASP1, LBP, LEPR, LPL, LTBP1, LYPLA1, MAOB, MAP7, MARCKS, MCUR1, MECOM, MFAP2, MFAP4, MGLL, MLPH, MUC1, MYB, MYO1B, NBPF10, NCALD, NES, NFATC3, NFKB2,
NQO2, NSUN6, OBSL1, OLFM1, OPN3, OSR2, PAPSS2, PCCA, PCOLCE, PCSK6, PCYOX1, PDAP1, PDCD4, PDGFRL, PERP, PIP, PLA2G2A, PLEKHF2, PLG, PLPP1, PLPP3, POLG2, POLR2J, POLR2J2, PON3,
POR, PROM1, PTER, PTP4A2, RAB11FIP1, RAB14, RABGAP1, RDX, REEP5, RHOBTB3, RIDA, RMND1, RXRA, SCGB2A2, SCUBE2, SDC2, SELENOP, SERPINA3, SERPINC1, SERPING1, SLC16A6, SLC17A5, SLC1A1, SLC1A3, SLC26A2,
SLC27A2, SLC2A10, SLC35D1, SLC39A14, SLC39A6, SLC39A8, SMAD1, SMARCA4, SPARCL1, SPIN1, SPRED2, SRPX, SRSF1, STEAP3, STK10, STOM, SULT1A1, SWAP70, SYBU, TATDN2, TCEA2, TCF4, TCIM, TENT5A, TF,
TFF1, TFF3, TFPI, THBS4, TMEM176A, TMEM176B, TNNC1, TPBG, TSPAN31, TTC39A, TTN, TUBB2A, TUBB2B, TXNIP, UGCG, UGP2, UGT2B4, VTN, VWF, ZC3H4, ZKSCAN1

Down-regulated or lower (247):
ABHD4, ACTR3, ADAMTS1, ADGRG6, ADGRL2, ALDH1A3, ALOX5, AMIGO2, ARG2, ARHGAP6, ARMCX1, ARMCX5, ASNS, ATP10B, ATP5F1E, ATP6V0E2, BEX4, BHLHE41, BST2, BTG3, CASP10, CAST, CCL20, CCN1, CCNI,
CD200, CDC7, CDCP1, CDH2, CDH6, CDKN2C, CEMIP, CENPU, CHGB, CHST11, CLGN, CMPK1, COMMD8, COQ2, COX7B, COXFA4, CPA4, CPE, CRY1, CTNND1, CX3CL1, CXCL1, CXCL8, DCK, DDX3Y,
DEFA5, DLK1, DNAJC6, DOK5, DPYD, DUOX2, DZIP1, ECM1, EFNA5, EFR3A, EHD3, EIF1AY, ELF3, ELOVL1, EPN2, ETV5, EVI2A, FABP7, FBXO21, FZD6, GABRE, GALNT3, GBP1, GEM, GLIPR1,
GLS, GNAS, GRIA2, GTPBP8, GULP1, HDAC9, HINT1, HMOX1, HOXB2, HPCAL1, HSPA12A, HSPA6, ICAM1, IFI44, IFT57, IL13RA2, ITGA3, ITGAE, JMJD6, JPT1, KCTD14, KCTD5, KDM5D, KLK10, KLK11,
KLK5, KLK6, KLK7, KLK8, KRT13, KRT7, KRT81, LAMP2, LCN2, LDHB, LDLRAD4, LDOC1, LMO3, LPAR6, LRIG1, LSM5, LY86, LY96, LYPD1, LYZ, MAGEA12, MAGEA3, MAGEA6, MAMLD1, MAN2B1,
MCAM, MCUB, MEIS2, METTL17, MFSD1, MMP7, MOXD1, MRPL33, MSLN, MSN, MTMR11, MUC16, MXRA7, NDRG4, NKX3-1, NMU, NPAS2, NPTX2, NPY, NSG1, NT5E, OLFM4, OSBPL10, P3H2, PARP2,
PCLAF, PCP4, PCSK1, PDGFC, PDLIM4, PDZK1IP1, PELO, PFKP, PITX1, PLAC8, PLAT, PLAUR, PLBD1, PLK2, PLOD2, PLSCR1, PMEPA1, PNMA8A, POLE2, PPP2R3A, PRAME, PRKACB, PRKCA, PRRG1, PRUNE2,
PSMB9, PSMD10, PTPRE, PTPRM, QPCT, RASAL1, RDH11, REG1A, RGS4, RIPK4, RNF167, ROGDI, RPS4Y1, RTN1, RTP4, SAMD4A, SC5D, SCG2, SCG5, SCML1, SCPEP1, SEMA3C, SERPINB9, SERPINE2, SERPINI2,
SEZ6L2, SFRP1, SGK1, SH3GLB1, SHISAL1, SLC47A1, SLC6A14, SLCO3A1, SMAD7, SOAT1, SPOCK1, SPON2, SPRR3, SRC, SSPN, SST, SSX2IP, ST14, ST6GALNAC5, STK17A, STUB1, STX1A, TAC1, TBPL1, TFPI2,
TGFA, THAP10, TIMM8B, TM4SF1, TMEM158, TMX4, TNFAIP8, TNFSF4, TRIB2, TSPYL4, TUBA4A, TXNDC9, TYROBP, UPP1, UQCR11, USP9Y, VEGFA, WT1, YTHDC2, ZNF185, ZNF365, ZNF410
